# BRD-K73319509_-666_VCAP_24.0_h_40.0_um

Organism: Homo sapiens
Source: Harmonizome dataset LINCS L1000 CMAP Signatures of Differentially Expressed Genes for Small Molecules
Set type: small molecule perturbation
Association: gene-small molecule associations by differential expression of gene following small molecule perturbation
Measurement: gene expression by L1000 assay

Increased expression (27):
- BLNK (B cell linker)
- CA2 (carbonic anhydrase 2)
- S100A8 (S100 calcium binding protein A8)
- IL13RA1 (interleukin 13 receptor subunit alpha 1)
- CDK14 (cyclin dependent kinase 14)
- ID3 (inhibitor of DNA binding 3)
- NCAPD2 (non-SMC condensin I complex subunit D2)
- MAN1A1 (mannosidase alpha class 1A member 1)
- PLOD2 (procollagen-lysine,2-oxoglutarate 5-dioxygenase 2)
- SERPINB5 (serpin family B member 5)
- SPARC (secreted protein acidic and cysteine rich)
- CD40 (CD40 molecule)
- 1060P11.3
- SHC1 (SHC adaptor protein 1)
- ROBO1 (roundabout guidance receptor 1)
- CAST (calpastatin)
- SEMA3C (semaphorin 3C)
- ATP6V1D (ATPase H+ transporting V1 subunit D)
- FGFR2 (fibroblast growth factor receptor 2)
- CD44 (CD44 molecule (IN blood group))
- XIST (X inactive specific transcript)
- TRIM2 (tripartite motif containing 2)
- MMP12 (matrix metallopeptidase 12)
- GNAS (GNAS complex locus)
- VSNL1 (visinin like 1)
- GREM1 (gremlin 1, DAN family BMP antagonist)
- GRB7 (growth factor receptor bound protein 7)

Decreased expression (11):
DAPK1, ITPR3, DEFB1, LPL, TRBC1, MARCKSL1, SLC27A2, ID4, CD24, SLC26A2, FABP5
